# CA-96-UO48_0.1uM

Organism: Homo sapiens
Source: Harmonizome dataset NIBR DRUG-seq U2OS MoA Box Gene Expression Profiles
Set type: drug perturbation
Association: gene-drug perturbation associations by differential expression of gene following drug perturbation
Measurement: gene expression by RNA-seq

Dose=0.1uM, 4,4'-Dimethoxybenzil, Carboxylesterase Inhibitors targeting CES1, CES2, CES3, CES1P1, CES5A (Novartis, 71043)

Increased expression (82):
VAPA, PGP, PHPT1, TNNT1, COPZ1, COX8A, NDUFA3, NDUFA11, RPS9, MFAP2, RPL37A, RPS15, LGALS1, ATOX1, PRRX2, RPL18, POLR2L, RHOG, NDUFS5, NOC4L, PCBP2, FAU, RPS5, C12orf57, APEH,
ABHD14B, MICOS13, EIF5AL1, CORO1C, CDC20, A1BG, MORF4L2, ZNF740, AXL, CCNI, RSL1D1, SSR4, S100A6, NDUFB10, NME1, SNRPA, VPS28, ZNRD2, TIMM17B, RPLP2, PRAF2, SF3B6, AP2S1, LSM7, WDR46,
MYL2, DDTL, SNX8, PIH1D1, OLFML3, FAM50A, SNRPB, C19orf81, GNAS, CSNK2B, PPDPF, PSMB3, HSPB1, RPL36, POLR2E, SYTL1, SCAMP3, FUOM, HSD17B10, SCAND1, SELENOM, PEX14, POLR2I, GSTP1, RNF145,
GPCPD1, CPA4, COX7C, CMTM6, GUK1, MRPL37, BOLA2B

Decreased expression (115):
HNRNPDL, CLTC, CYB561D2, POLR3C, CYTH1, TUBB6, ZFYVE26, TARDBP, GNAZ, NME1-NME2, SDHC, TPT1, TMED3, UTP18, ACTG1, ATF6, CASP3, NREP, COMMD6, CYFIP1, GTF3C4, PSRC1, CDCA7L, UFD1, SCARB1,
TMED10, RIC8A, CTPS1, RPL3, CBFB, RPL6, PGM1, RBM12, UBE2E2, MBD5, PCBP1, EIF3B, APEX1, ANKS6, USP21, SMG1, USP14, TENT4A, VCP, C15orf61, E2F1, MFAP1, ZFAND5, ZNF511, SLITRK5,
DHRS2, RPS12, COX7A2, PMEPA1, PRAME, CCDC50, ZNF74, FOCAD, IFI6, SMAD6, DNAAF5, SF3A1, IGFBP7, TIMP3, MCUR1, TPM1, AMMECR1L, SSRP1, RAB1A, MAPK1IP1L, ASPHD2, TADA2A, RDH11, ELAVL1, REEP3,
SIK3, ALDH18A1, CREB1, LMO1, CERS2, AVPI1, BEX3, RIPK2, GPBP1L1, CLPTM1L, FHL2, UBFD1, NOMO1, POLR1B, PDIA6, SEC61A2, NSF, ID1, RAP1A, ARPC2, MED20, NCK2, HILPDA, ZRANB1, HSPA12A,
GTF2IRD2B, B3GALT6, ZNF789, DR1, DHRS4L2, HNRNPAB, GPC4, MBTPS1, RTN3, ARPC1A, PHC1, ZNF529, CEP55, FAM171A1, WDR20

Link: https://pubchem.ncbi.nlm.nih.gov/compound/71043
